Gene set: CRCGN015_MCF10A.WT.HP_24H:C16
Species: Homo sapiens
Database: Harmonizome dataset Carcinogenome Chemical Perturbation Carcinogenicity Signatures
Description: 1-nitronaphthalene 100.97 um perturbation at 24 h in MCF10A.WT.HP (Carcinogenome)
Set type: small molecule perturbation
Association: gene-small molecule perturbation associations by differential expression of gene following small molecule perturbation
Measurement: gene expression by L1000 assay

Increased expression (14):
- SPAG4 (sperm associated antigen 4)
- TLR4 (toll like receptor 4)
- WIF1 (Wnt inhibitory factor 1)
- MCUR1 (mitochondrial calcium uniporter regulator 1)
- TBX2 (T-box transcription factor 2)
- COMP (cartilage oligomeric matrix protein)
- TXNL4B (thioredoxin like 4B)
- AURKB (aurora kinase B)
- NUCB2 (nucleobindin 2)
- NFKBIE (NFKB inhibitor epsilon)
- ABCF1 (ATP binding cassette subfamily F member 1)
- YTHDF1 (YTH N6-methyladenosine RNA binding protein F1)
- CERK (ceramide kinase)
- GARRE1 (granule associated Rac and RHOG effector 1)

Decreased expression (8):
- G3BP1 (G3BP stress granule assembly factor 1)
- VAT1 (vesicle amine transport 1)
- DCK (deoxycytidine kinase)
- HMG20B (high mobility group 20B)
- DNTTIP2 (deoxynucleotidyltransferase terminal interacting protein 2)
- MSN (moesin)
- TCTA (T cell leukemia translocation altered)
- ETS1 (ETS proto-oncogene 1, transcription factor)
